Organism: Homo sapiens
Source: Harmonizome dataset Carcinogenome Chemical Perturbation Carcinogenicity Signatures
Set type: small molecule perturbation
Association: gene-small molecule perturbation associations by differential expression of gene following small molecule perturbation
Measurement: gene expression by L1000 assay

Increased expression (36):
NMU, ABCC5, HERC6, MYLK, LAGE3, TLR4, HDGFL3, SNCA, ISOC1, ADGRE5, PLA2G4A, PTK2, COQ8A, GPER1, MAST2, MTERF3, ETS1, CEBPD, DHX57, TESK1, RNF167, PIGB, TBC1D31, SMIM40, PREB,
DYNLT3, CYCS, SAP130, GSTZ1, H2BC21, HSPBAP1, PAF1, LOC102724560, MSH2, SCRN1, SHC1

Decreased expression (36):
UBE3C GOLT1B FASTKD5 ARID5B MVP LDHD MRPS2 ST6GALNAC2 YTHDF1 IARS2 MAP7 CCDC86 SLC35F2 DHRS7 GNAS HEATR1 GLOD4 CCNB2 PLEKHJ1 OXA1L LSM5 CTNND1 GDF15 LRPAP1 PRPF4
TAF5L CHIC2 TOMM20 RBM34 SCAMP2 RWDD1 FAH PEX26 RNF4 SLC8B1 ATP1A4

Gene list: CRCGN011_HEPG2_24H:H11
doxylamine 2.5 um perturbation at 24 h in HEPG2 (Carcinogenome)
